Set: ST-014147
Species: Homo sapiens
Database: Enrichr library LINCS L1000 Chem Pert Consensus Sigs
Set type: genes differentially expressed after treatment with a drug or compound
Resource: https://maayanlab.cloud/sigcom-lincs/#/Download

Up-regulated or higher (245):
ITGB4, KRT6B, PPP4R1, COMT, STAB1, PTHLH, PRODH, CALML3, TAX1BP3, FABP5, AUTS2, SCAF4, FGFR1, SNX3, ZFP36L2, DDX3Y, GPM6B, IFI44, KCTD12, FGFBP1, GNAS, HILPDA, BCHE, DLK1, SNX7,
CST7, CSF1R, FOXG1, S100P, AKR1C1, TGFBI, KCNMB1, SERPINB2, EIF1AY, PCOLCE2, RET, RNASE2, PKP1, CX3CR1, HACD3, FMOD, SKP2, MOXD1, SCPEP1, COL21A1, FST, IL1RN, MSX1, RCAN2, MERTK,
MXRA7, GLUL, GRB7, SETBP1, GZMH, HTRA2, PSMD10, ATP1A2, RASL12, SCGB1A1, STK38L, AKR1C2, ADO, VSIG4, VSNL1, TNFRSF1A, MKNK1, TUBB2A, ISOC1, SLC12A2, DLD, CUEDC1, ATP11B, FCGR3B, TP63,
KRT17, GNLY, PIK3R1, CCND2, ADAM8, KRT5, FGG, GRK2, GJA1, GABRP, PLPPR1, LTF, HPGD, SLC6A8, RAD51AP1, IFI44L, LPCAT1, SCRG1, APOD, TCF7L1, TMEM165, TRIM29, FCGBP, RPS4Y1, CDO1,
GZMB, SOBP, TUBB4A, LRRFIP1, COL4A5, CD14, MDH1, ZNF395, MT3, S100A9, PACSIN3, NRGN, BAD, PTN, JMJD6, NCF2, GPC4, NRN1, KRT6A, S100A8, RGCC, CA2, ALOX5, CAST, CTSH,
MIA, ALPK3, USP18, C1GALT1, KRT14, MMP7, TSPAN3, NPRL2, ROGDI, IL13RA2, FGFR3, NEDD9, COPS7A, RPA3, ISLR, RXRA, CAMK2N1, FBXL12, ADORA2B, SELENOP, FGF1, CORO1A, KIAA0753, SLIT3, AP3S1,
CDK6, UPK1B, RNF167, BCL6, PLBD1, BPHL, KDM5D, ALOX5AP, SPRR1B, INAVA, FEZ1, RCN2, JAG1, CSF3R, VPS72, MX2, HOXA5, SH3BGR, HOPX, KRT13, SERPINI1, SHB, SDHC, SERPINF1, S100A2,
ALDH4A1, BPGM, FBN2, FAM162A, CAMK2G, ELMO2, XCL1, GNA15, AZU1, LPP, TREM2, PKM, PPBP, PROM1, AQP3, VWA1, CD9, CBLB, RAB40B, SLC27A3, CSTA, IL2RB, F13A1, COL9A2, A2M,
LPAR1, USP9Y, DCTN3, CHODL, SLPI, FCGRT, MUC5B, DYNC1I1, FKBP11, SLC2A1, ARMCX6, AKR1B10, CTDSPL, GSTA4, PADI2, PTGDS, CP, TMPRSS4, DAAM1, SPINK1, LYPLA1, PGAM1, RNASE3, RAMP1, ADH5,
PRKD3, RNASE1, MB, CHD1L, TLR2, YBX3, LAMC2, TCN1, PTPRZ1, RTP4, AKR1C3, PLTP, CLCA2, FERMT1, SLC4A1, SLC12A7, CYTH4, ITGAM, FAM169A, HBB

Down-regulated or lower (242):
PLAT, STC1, STMN2, CALCRL, EPB41L3, PRSS21, SHTN1, CLDN3, CITED2, CPM, SLC7A11, SCGB2A2, DUSP1, TBC1D9, HSPH1, CDS1, LUM, CTSZ, MAFF, ITGB3, FOXO3, ARMCX2, TFRC, BMP6, ADAMDEC1,
GNG12, ZFPM2, TNFAIP8, RAB3B, KLK10, PDE8B, SINHCAF, ARHGAP29, JUND, SH3BP4, SFRP1, COL10A1, OSBPL10, SLC16A6, MAP7, SLC1A1, IGF2BP3, FSD1, TGIF1, MLPH, MAPK1IP1L, SLC38A2, CD38, PPFIBP2, SLC26A3,
UGT2B28, PLA2G7, FOXE1, F2RL1, DOCK9, FZD6, DIO1, SLC11A2, ELOVL6, PDZK1, EREG, KLF6, GALNT7, TEX10, DLC1, IL6ST, NR3C1, ABCG2, ZFAND5, PLIN2, MOCOS, TIPARP, GATA6, ETS2, ESR1,
SGK1, COBL, AXL, ZNF165, RTN2, EIF5A, LXN, CYP2E1, PTP4A1, PPP1R15A, IRS2, PLK2, ANXA3, MT2A, NAV2, GDF15, CTSS, CYBA, DDIT4, RCAN1, FOSB, SEZ6L2, NUPR1, TM4SF1, NNMT,
TSPAN4, P2RX5, PPP3R1, PLIN1, EPB41L4B, CHAC1, ASAP2, TRIM44, CSGALNACT1, SPINT2, ACVR1, GPX3, BDNF, CCN2, PDK4, FOXF1, TSC22D1, MAFB, GCH1, CAPG, TFAP2A, TMOD1, CLU, PLAC8, PDCD4,
MCUB, ARL4A, PRKAR2B, TRANK1, CXCL11, GPRC5A, WEE1, DUSP5, AKAP12, STK10, NID2, NQO1, ACP5, SLC27A2, FOLR1, CDH1, MYOF, KLK11, QPCT, CRISPLD2, AZGP1, MSLN, LOX, SHOX2, BASP1,
IL7R, NR4A1, L1CAM, IARS2, ATP6V1D, FGF2, PDGFRL, HSPB8, VNN1, PLPP2, NAV3, DNAJB1, SORD, HMGA1, FIS1, WASHC4, C7, ADH1B, TOR4A, CXCL9, LYPD1, AFF1, LRIF1, PCK2, PRRG1,
DUOX2, UGCG, LAMP5, TMEM243, MCTP1, ARG2, KLK7, CCL19, RUFY3, PHLDA2, ADAMTS1, STC2, TSHR, ACSL1, EEF1A2, HSD17B6, MT1E, CLGN, ACAA2, MLXIP, CDKN1A, ATF3, MGLL, SCD, TPO,
CCN1, GNG11, MRPS2, ID4, HHEX, NTS, AEBP1, RHOB, BHLHE41, NEFH, SLC35F2, AKR1B1, SMPDL3A, PCK1, HOXC6, OSMR, DHCR24, ALDOB, RGS5, CXCL12, DDAH1, HNRNPU, ZBTB18, ARHGEF2, GAS1,
MANSC1, VPS28, KLF2, KCNJ16, PDGFC, EPCAM, HTATIP2, CSRP1, TEK, MT1H, HERPUD1, FBP1, ADIPOQ, TG, CTBP2, BEX1, CPS1
